PTGES3
Homo sapiens, CM4AI KOLF21J CRISPRi Gene Perturbation Atlas, Harmonizome

Up-regulated genes (231):
ABCC1, ACKR1, ACOX2, ACP4, ACRBP, ACSM1, ADAM21, ADAMTS9, ADGRV1, ADH6, ADIRF, ADRB2, AJM1, AMDHD1, AMPH, ANAPC10, ANGPT4, ANGPTL6, ANGPTL8, ANKRD1, APOA2, ARHGAP30, ARHGDIB, ASAH2, ATP7A,
ATR, BANP, BBS2, BCL2A1, BCL9L, BTK, BTLA, C11orf52, C15orf62, C1orf162, C1orf74, C1QL2, C8orf48, CABP4, CACNA1I, CAMK2B, CAMKMT, CAPN9, CCDC117, CCDC63, CCDC9B, CD248, CDK15, CFAP161, CFAP52,
CFAP54, CFTR, CHTF8, CLNK, CMKLR2, CMPK2, CMTR1, CNTNAP3C, COLEC10, CORO6, CREB3L3, CRHR1, CRYBB2, CRYGB, CXorf58, CYP2A13, CYP2D6, CYP2J2, CYP4A22, CYP4Z1, DDB2, DMRT1, DNAH14, DNAH8, DNAJB13,
DPCD, DPF3, DRC1, ELAPOR1, EOMES, EPGN, ERCC8, ESR1, EVPLL, FAM107A, FAM78A, FGF16, FNDC9, FOXE1, FSCN2, FSD2, FUT3, FYCO1, FYN, GAD1, GDNF, GGT5, GGTA1, GLCCI1, GNLY,
GPAT3, GPCPD1, GPRC5D, GPSM1, GUCY2F, HMG20A, HSF4, HYLS1, IFITM10, IL1A, IL26, INO80D, IQCF3, IRF5, IZUMO1, KCNJ2, KCNV1, KIF14, KLHL25, KLK15, LHX1, LRCOL1, LRRC61, LRRN4CL, LY96,
MAGIX, MBLAC1, MCAT, MFSD8, MIP, MSI2, MSMP, MST1R, MTNAP1, MYH13, MYL4, MYLK4, MYO7A, NCR3, NKPD1, NOC2L, NOD1, OLAH, OLIG3, OPTC, OR11A1, OR13G1, OR2AG1, OR51B5, OR52P1,
OSBPL7, PARD3, PCDHA7, PCDHGA11, PCDHGB7, PDCD1LG2, PKDREJ, PKHD1L1, PLCD4, PLEKHF1, PLEKHH2, PLK5, PNLDC1, POTEF, PRDM5, PRG4, PRSS53, PSORS1C2, PTBP3, PTPRG, PVRIG, PXT1, RAD21L1, RAD9A, RASGRF1,
RBM15B, RBM24, RBP2, RGS11, ROM1, RP1L1, RRAD, RSBN1L, SACK1A, SCNN1G, SCRT1, SCT, SEL1L2, SEPTIN12, SERPIND1, SGMS1, SIGIRR, SLC16A6, SLC22A25, SLC25A41, SNTN, SPAG17, SPEM1, SPINK4, SPINK9,
SPINT3, SREBF2, SULT1E1, SYT15, SYTL4, TEX101, TIRAP, TMEM47, TMEM86B, TMPRSS2, TRIM42, TSLIG3C, TTC9B, TUBB1, UPK3A, UTS2, UTS2R, VAV1, VEZT, VPREB3, VSIG1, VSTM2A, VWA3A, WFDC13, YPEL4,
ZAN, ZNF142, ZNF423, ZNF469, ZNF831, ZSWIM4
